# Gliclazide-1500 mg/kg in CMC-Rat-Kidney-1d

Organism: Rattus norvegicus
Source: Enrichr library DrugMatrix
Set type: genes differentially expressed in rat or human cells and tissues after a compound
Resource: https://ntp.niehs.nih.gov/drugmatrix/

Up-regulated or higher (311):
Abcb6, Abhd8, Abi1, Acaa1b, Acaa2, Acads, Acadvl, Acox1, Acta2, Adh1c, Adi1, Adora3, Adra1b, Adtrp, Auh, Ahcy, Akr1a1, Akr7a3, Akt2, Alad, Amacr, Apoe, Asic3, Aspa, Asxl1,
Atp5f1c, Atp5f1d, Atp5mc1, Atp5mc2, Atp5mf, Atp5po, Atp6v1c2, Bcap31, Bola1, C20h6orf136, C5h1orf210, Ca2, Capn15, Cbs, Ccdc12, Ccl6, Ccng1, Cd63, Cert1, Ces1c, Cfl1, Ciao2a, Cisd3, Clec4f, Clic5,
Clpp, Cltrn, Cmbl, Comt, Cope, Cops6, Cox7b, Creg1, Cryab, Cryz, Cstb, Cth, Ctsc, Ctsd, Ctsf, Ctsh, Cubn, Cx3cl1, Cyb5a, Cycs, Cyp2e1, Cyp4f6, Dapk1, Decr1, Defb1,
Dhtkd1, Dohh, Dusp11, Dusp2, Eci3, Egf, Ehhadh, Eif2s1, Eif4a1, Ephx1, Ephx2, Etfb, Etnk1, Ewsr1, Exosc5, Ezr, Faap24, Fah, Fahd2a, Fam111a, Fbp1, Fbxw5, Fgf9, Fh, Fibp,
Fmo3, Fn3k, Foxa3, Ftcd, Fth1, Fuca1, Fxyd2, Gamt, Gchfr, Gclc, Gclm, Gdf15, Gdi2, Ghdc, Gk, Glod5, Glrx3, Glyatl2, Gnmt, Gnpnat1, Grm7, Gsta2, Gstm1, Gsta3, Gstp1, Haao,
Hadhb, Herpud1, Hibadh, Higd2a, Hmga2, Hnmt, Hoga1, Hrg, Hsd11b2, Hsd17b10, Hspa8, Idh3g, Il33, Inhbe, Ipmk, Isoc2b, Kcna2, Khk, Klf15, Klk1b3, Kmo, Kmt2b, Lamp2, Lamtor2, Ldhal1,
Ldhb, LOC103690178, Lrpprc, Ltap1, Lyz2, Macrod1, Mag, Map2k5, Marchf6, Mccc1, Mcrip2, Me1, Mecp2, Med1, Mgp, Mif, Mrpl32, Mrps23, Mrps5, Mrps9, Myh9, Nat8f3, Ndufa10l1, Ndufa3, Ndufb8,
Ndufs7, Ndufv2, Nedd4, Nherf1, Ninj1, Nipsnap1, Nit2, Nlgn2, Nptxr, Pabir1, Pah, Park7, Pbld1, Pck1, Pcsk7, Pdzk1ip1, Pebp1, Pecr, Pef1, Perp, Pfdn5, Pgrmc1, Pip4k2c, Pklr, Pld2,
Popdc2, Ppfia4, Ppm1f, Ppp1ca, Ppp1cc, Ppp2ca, Ppp4r3a, Prdx1, Prelid1, Prodh1, Prodh2, Prph, Prpsap2, Psma2, Psmb3, Psmb4, Psmb7, Psmd2, Ptcd3, Pts, Pxmp2, Rab11a, Rab3ip, Rack1, Rbbp7,
Rbp1, Ren, Rexo2, Rida, Rnaset2, Rpl10, Rpl29, Rpl32, Rpl6, Rps10, Rps11, Rps15, Rps17, Rps20, Rps7-ps20, Rrp7a, Sars1, Sat2, Scn4a, Scoc, Scrn2, Selenbp1, Selenof, Septin2, Serpini2,
Shmt2, Skic8, Slc22a1, Slc22a18, Slc27a2, Slc3a1, Slc6a18, Slc7a9, Slco1a1, Slco1a8, Smad5, Sod2, Spag9, Spp1, Spp2, Sptbn1, Src, Srsf11, Srsf5, Sult1c2a, Sult2a2, Tacr1, Tagln2, Tarbp2, Tff3,
Tgoln2, Thnsl2, Timm13, Tmbim6, Tmed2, Tmem223, Tmem252, Tnf, Tnfsf12, Tns1, Tomm20, Top1, Tprkb, Tpsb2, Tpt1, Trappc6a, Trir, Tst, Uap1l1, Ugdh, UGT1A6, Umod, Uqcrc2, Uqcrh, Urod,
Usp40, Vamp4, Vkorc1, Vps25, Vps29, Vps4a, Vps51, Wbp2, Wdr11, Ywhae

Down-regulated or lower (289):
Abcb10, Abhd14b, Abhd17c, Acadm, Acss2, Acy1, Agxt2, Ak4, Akap17a, Akr1b1, Alb, Ankrd13c, Anp32e, Anpep, Ap2m1, Apcs, Apoo, Arf4, Arl2bp, Atp1b1, Atp5mc3, Atp6ap2, Atp6v1a, Atp6v1h, Atrnl1,
Bckdhb, Bkgd, Bpnt1, Bri3, Btbd1, Btf3, Bzw1, Calb1, Calm2, Calml4, Casr, Ccni, Ccz1, Cd74, Cdc42, Cdc50a, Cdkn1c, Cdv3l1, Cisd1, Clcnka, Clns1a, Clp1, Clpx, Cnot10, Coa5,
Col4a1, Col6a3, Cops9, Copz1, Cotl1, Cox14, Cox18, Cr1l, Crtap, Ctbp1, Cxcl12, Cxcl16, Cxxc5, Dcn, Dcxr, Ddc, Ddx27, Ddx6, Degs1, Depp1, Dgkg, Dio1, Dph3, Dusp7, Echdc1,
Eef1b2, Egln1, Ei24, Eln, Emc10, Entpd4, Epcam, Ermp1, Espn, Fbln5, Fbxo9, Fhl2, Flna, Fos, G6pc1, Galnt11, Gatm, Gbe1, Ggh, Glul, Gnb1, Golga4, Gpx3, Guk1, H1f0,
Hao2, Hbs1l, Hexa, HIST1H4B, Hmgn1, Hmgn3, Hnrnpk, Hnrnpm, Hsbp1, Hspa5, Hspe1, Ibsp, Id3, Igfbp5, Igsf11, Immt, Inmt, Ip6k1, Irf2bpl, Jun, Kctd6, Kiaa1191, Klc1, Pnp, Lad1,
Lage3, Lamp1, Laptm4b, Larp4b, Ldha, Ldhd, Lgals3bp, LOC100910973, LOC690109, Lrp2, Lypla2, Maf, Manba, Manbal, Mat2b, Mgll, Mgst1, Micos10, Mpnd, Mpst, Mrfap1, Mrpl16, Mrps16, Mrps7, Msrb1,
Mtarc2, Mtmr6, Nap1l4, Ndrg1, Ndufa5, Ndufaf8, Ndufb11, Ndufb5, Ndufb7, Nedd8, Nfe2l2, Nfib, Nid2, Nit1, Nme2, Nnt, Npc2, Nrep, Nubp1, Nudt7, Numb, Osgin1, Pacc1, Pcbp1, Pcolce,
Pdk2, Pgam1, Pgap6, Pgk1, Pitpnb, Pkig, Plau, Plbd2, Plcg1, Pllp, Plpbp, Plpp3, Pmpca, Ppp1r1a, Ppp1r1b, Ppp2cb, Prkar2a, Psat1, Psmd4, Ptdss1, Ptpa, Ptpn11, Pttg1ip, Puf60, Pxmp4,
Rab29, Rad23b, Rarres2, Rbbp6, Rbis, Rbpms2, Retsat, RGD1561181, RGD1565889, Rheb, Rhoa, Rnasek, Rnpep, Rpl21, Rps19, Rps3a, Rps6, Rps8, Rtcb, Rtl8a, S100a16, S100a4, Sc5d, Sdhb, Selenop,
Serf2, Sert1, Sf3b2, Shisa5, Slc16a1, Slc22a12, Slc22a2, Slc22a5, Slc25a10, Slc25a30, Slc25a4, Slc29a3, Slc38a2, Slc4a4, Smpd1, Snw1, Snx3, Sod1, Sostdc1, Sparc, Spop, Stmn1, Sub1, Sumo3, Swi5,
Tagln, Tceal9, Tcp1, Terf2ip, Tfam, Tgm2, Timm10b, Tmed7, Tmem14c, Tmem167b, Tmem183a, Tmem256, Tnc, Tomm22, Tpm2, Tprg1l, Tram1, Tsc22d1, Tsen34, Tspan3, Tubb4b, Tubb5, Txn1, Txnip, Uba2,
Ube2z, Usp33, Usp5, Vamp2, Vdac2, Vim, Wdr13, Wsb2, Xpo7, Ybx3, Ywhah, Zfand6, Zfp36l1, Zfx
